0225151-0000
Homo sapiens, DSigDB

Evidence: expression signature from Connectivity Map microarrays

Down in MCF7 cells (9):
- EDEM3 (ER degradation enhancing alpha-mannosidase like protein 3)
- PIP5K1A (phosphatidylinositol-4-phosphate 5-kinase type 1 alpha)
- HNRNPA0 (heterogeneous nuclear ribonucleoprotein A0)
- CYP1B1 (cytochrome P450 family 1 subfamily B member 1)
- SZRD1 (SUZ RNA binding domain containing 1)
- PPIA (peptidylprolyl isomerase A)
- AP1S1 (adaptor related protein complex 1 subunit sigma 1)
- LOC101060363
- DCAF7 (DDB1 and CUL4 associated factor 7)

Up in MCF7 cells (3):
- APP (amyloid beta precursor protein)
- RHOBTB3 (Rho related BTB domain containing 3)
- ZNF124 (zinc finger protein 124)

Down in PC3 cells (1):
- CYP1B1 (cytochrome P450 family 1 subfamily B member 1)
